Set: 9-ING-41_CFPAC-1
Species: Homo sapiens
Database: Harmonizome dataset Tahoe Therapeutics Tahoe 100M Perturbation Atlas
Description: 9-ING-41 perturbation in CFPAC-1 cell line (Tahoe Therapeutics)
Set type: drug perturbation
Association: gene-drug perturbation associations by differential expression of gene following drug perturbation
Measurement: gene expression by RNA-seq

Increased expression (100):
- MT2A (metallothionein 2A)
- B2M (beta-2-microglobulin)
- EIF1 (eukaryotic translation initiation factor 1)
- GAPDH (glyceraldehyde-3-phosphate dehydrogenase)
- TPT1 (tumor protein, translationally-controlled 1)
- APOL1 (apolipoprotein L1)
- HLA-B (major histocompatibility complex, class I, B)
- SPTBN1 (spectrin beta, non-erythrocytic 1)
- SYNE2 (spectrin repeat containing nuclear envelope protein 2)
- ATP1B1 (ATPase Na+/K+ transporting subunit beta 1)
- IFIT3 (interferon induced protein with tetratricopeptide repeats 3)
- RPS8 (ribosomal protein S8)
- PARP14 (poly(ADP-ribose) polymerase family member 14)
- ISG15 (ISG15 ubiquitin like modifier)
- CP (ceruloplasmin)
- IFI27 (interferon alpha inducible protein 27)
- RNF213 (ring finger protein 213)
- KYNU (kynureninase)
- NRG3 (neuregulin 3)
- ENO1 (enolase 1)
- EFNA5 (ephrin A5)
- IFIT2 (interferon induced protein with tetratricopeptide repeats 2)
- STAT1 (signal transducer and activator of transcription 1)
- SP100 (SP100 nuclear body protein)
- RPL23 (ribosomal protein L23)
- ALCAM (activated leukocyte cell adhesion molecule)
- COXFA4L3 (cytochrome c oxidase associated subunit FA4L3)
- PTMA (prothymosin alpha)
- HLA-E (major histocompatibility complex, class I, E)
- VIM (vimentin)
- RPS3 (ribosomal protein S3)
- EXT1 (exostosin glycosyltransferase 1)
- RPL19 (ribosomal protein L19)
- MMP7 (matrix metallopeptidase 7)
- RPLP1 (ribosomal protein lateral stalk subunit P1)
- RPL37A (ribosomal protein L37a)
- MT1E (metallothionein 1E)
- KRT19 (keratin 19)
- TFPI (tissue factor pathway inhibitor)
- MX1 (MX dynamin like GTPase 1)
- RAD51B (RAD51 paralog B)
- RPS6 (ribosomal protein S6)
- HDAC9 (histone deacetylase 9)
- MX2 (MX dynamin like GTPase 2)
- ZSWIM6 (zinc finger SWIM-type containing 6)
- TMC5 (transmembrane channel like 5)
- SQSTM1 (sequestosome 1)
- LCN2 (lipocalin 2)
- RPS29 (ribosomal protein S29)
- HSPA5 (heat shock protein family A (Hsp70) member 5)
- KLF6 (KLF transcription factor 6)
- LAMB3 (laminin subunit beta 3)
- RPL34 (ribosomal protein L34)
- FTL (ferritin light chain)
- CFB (complement factor B)
- RPL35A (ribosomal protein L35a)
- PMP22 (peripheral myelin protein 22)
- MYOF (myoferlin)
- RPS27A (ribosomal protein S27a)
- ITGA2 (integrin subunit alpha 2)
- RACK1 (receptor for activated C kinase 1)
- AHNAK (AHNAK nucleoprotein)
- LPP (LIM domain containing preferred translocation partner in lipoma)
- FNDC3B (fibronectin type III domain containing 3B)
- HSP90AB1 (heat shock protein 90 alpha family class B member 1)
- ASPH (aspartate beta-hydroxylase)
- EIF2AK2 (eukaryotic translation initiation factor 2 alpha kinase 2)
- RPL37 (ribosomal protein L37)
- RSAD2 (radical S-adenosyl methionine domain containing 2)
- RPL11 (ribosomal protein L11)
- RPS12 (ribosomal protein S12)
- STAT3 (signal transducer and activator of transcription 3)
- ARL6IP1 (ARL6 interacting reticulophagy regulator 1)
- UBC (ubiquitin C)
- NTN4 (netrin 4)
- IFI6 (interferon alpha inducible protein 6)
- GBP2 (guanylate binding protein 2)
- SPATS2L (spermatogenesis associated serine rich 2 like)
- ZBTB20 (zinc finger and BTB domain containing 20)
- RPL31 (ribosomal protein L31)
- SAMD9 (sterile alpha motif domain containing 9)
- CANX (calnexin)
- IMMP2L (inner mitochondrial membrane peptidase subunit 2)
- RPL12 (ribosomal protein L12)
- EEF2 (eukaryotic translation elongation factor 2)
- HSP90B1 (heat shock protein 90 beta family member 1)
- EPAS1 (endothelial PAS domain protein 1)
- RPS25 (ribosomal protein S25)
- IFI16 (interferon gamma inducible protein 16)
- RPLP0 (ribosomal protein lateral stalk subunit P0)
- HIF1A (hypoxia inducible factor 1 subunit alpha)
- PABPC1 (poly(A) binding protein cytoplasmic 1)
- NR3C1 (nuclear receptor subfamily 3 group C member 1)
- SLC38A1 (solute carrier family 38 member 1)
- HKDC1 (hexokinase domain containing 1)
- PCDH7 (protocadherin 7)
- RPS24 (ribosomal protein S24)
- DDX60L (DExD/H-box 60 like)
- PITPNC1 (phosphatidylinositol transfer protein cytoplasmic 1)
- SERPINA1 (serpin family A member 1)

Decreased expression (100):
- TSC22D2 (TSC22 domain family member 2)
- SPAG9 (sperm associated antigen 9)
- IGFBP3 (insulin like growth factor binding protein 3)
- DTNA (dystrobrevin alpha)
- POTEF (POTE ankyrin domain family member F)
- NDRG1 (N-myc downstream regulated 1)
- RBPJ (recombination signal binding protein for immunoglobulin kappa J region)
- MEF2A (myocyte enhancer factor 2A)
- CCNL1 (cyclin L1)
- UBA6 (ubiquitin like modifier activating enzyme 6)
- CD55 (CD55 molecule (Cromer blood group))
- GRB10 (growth factor receptor bound protein 10)
- RTN4 (reticulon 4)
- FTH1 (ferritin heavy chain 1)
- FHIP1A (FHF complex subunit HOOK interacting protein 1A)
- CCNY (cyclin Y)
- FLNB (filamin B)
- PTPN12 (protein tyrosine phosphatase non-receptor type 12)
- MCU (mitochondrial calcium uniporter)
- RCOR1 (REST corepressor 1)
- P4HB (prolyl 4-hydroxylase subunit beta)
- FAM13A (family with sequence similarity 13 member A)
- PICALM (phosphatidylinositol binding clathrin assembly protein)
- ELL2 (elongation factor for RNA polymerase II 2)
- NUP58 (nucleoporin 58)
- KMT2E (lysine methyltransferase 2E (inactive))
- SLC2A1 (solute carrier family 2 member 1)
- DHX15 (DEAH-box helicase 15)
- JUP (junction plakoglobin)
- ABI1 (abl interactor 1)
- SEMA3A (semaphorin 3A)
- HSPG2 (heparan sulfate proteoglycan 2)
- RAB6A (RAB6A, member RAS oncogene family)
- INPP4B (inositol polyphosphate-4-phosphatase type II B)
- ADAM9 (ADAM metallopeptidase domain 9)
- KMT2C (lysine methyltransferase 2C)
- AKAP13 (A-kinase anchoring protein 13)
- ESYT2 (extended synaptotagmin 2)
- FOSL1 (FOS like 1, AP-1 transcription factor subunit)
- ZNF292 (zinc finger protein 292)
- MAP4K4 (mitogen-activated protein kinase kinase kinase kinase 4)
- GSK3B (glycogen synthase kinase 3 beta)
- KANSL1 (KAT8 regulatory NSL complex subunit 1)
- NPTN (neuroplastin)
- DYRK1A (dual specificity tyrosine phosphorylation regulated kinase 1A)
- LMO7 (LIM domain 7)
- F3 (coagulation factor III, tissue factor)
- HELZ (helicase with zinc finger)
- TANC2 (tetratricopeptide repeat, ankyrin repeat and coiled-coil containing 2)
- PARD3 (par-3 family cell polarity regulator)
- SMURF1 (SMAD specific E3 ubiquitin protein ligase 1)
- VEGFA (vascular endothelial growth factor A)
- AGRN (agrin)
- LAMA5 (laminin subunit alpha 5)
- SEC23A (SEC23 homolog A, COPII component)
- SEC24A (SEC24 homolog A, COPII component)
- PDLIM5 (PDZ and LIM domain 5)
- PPARD (peroxisome proliferator activated receptor delta)
- RAPGEF2 (Rap guanine nucleotide exchange factor 2)
- MYO5B (myosin VB)
- EGR1 (early growth response 1)
- PLS3 (plastin 3)
- SREBF2 (sterol regulatory element binding transcription factor 2)
- DIAPH1 (diaphanous related formin 1)
- PDPK1 (3-phosphoinositide dependent protein kinase 1)
- USP3 (ubiquitin specific peptidase 3)
- MAP1B (microtubule associated protein 1B)
- RLF (RLF zinc finger)
- ITGB4 (integrin subunit beta 4)
- SCD (stearoyl-CoA desaturase)
- TFG (trafficking from ER to golgi regulator)
- NPEPPS (aminopeptidase puromycin sensitive)
- BTAF1 (B-TFIID TATA-box binding protein associated factor 1)
- FXR1 (FMR1 autosomal homolog 1)
- PNPLA8 (patatin like domain 8, phospholipase A2)
- FUT8 (fucosyltransferase 8)
- BRD2 (bromodomain containing 2)
- CDC73 (cell division cycle 73)
- FOXO3 (forkhead box O3)
- ATP11B (ATPase phospholipid transporting 11B (putative))
- INSIG1 (insulin induced gene 1)
- WIPF2 (WAS/WASL interacting protein family member 2)
- FAM162A (family with sequence similarity 162 member A)
- KDM5B (lysine demethylase 5B)
- CLIP4 (CAP-Gly domain containing linker protein family member 4)
- SLCO4A1 (solute carrier organic anion transporter family member 4A1)
- TP53BP2 (tumor protein p53 binding protein 2)
- RBCK1 (RANBP2-type and C3HC4-type zinc finger containing 1)
- LUC7L3 (LUC7 like 3 pre-mRNA splicing factor)
- MYO1B (myosin IB)
- ARL5B (ARF like GTPase 5B)
- YTHDC1 (YTH N6-methyladenosine RNA binding protein C1)
- FNBP1L (formin binding protein 1 like)
- MXD1 (MAX dimerization protein 1)
- RAB7A (RAB7A, member RAS oncogene family)
- ZNF654 (zinc finger protein 654)
- BLZF1 (basic leucine zipper nuclear factor 1)
- TAGLN2 (transgelin 2)
- CDC42BPB (CDC42 binding protein kinase beta)
- MYH9 (myosin heavy chain 9)
